Organism: Homo sapiens
Source: Harmonizome dataset LINCS L1000 CMAP Chemical Perturbation Consensus Signatures
Set type: small molecule perturbation
Association: gene-small molecule associations by differential expression of gene following small molecule perturbation
Measurement: gene expression by L1000 assay

Increased expression (365):
PDE9A, KANK3, NECAB3, MRPL12, FASTKD4, SLC25A11, CAMK1, JMJD4, PRMT7, HCFC1R1, FBXL8, CACNA1G, ANKRD2, PLEKHF1, EEF1AKMT2, MPI, HYAL2, ZNF593, BIN1, KCNIP2, NFKBIA, AGAP2, CSNK1G2, GRAP2, PDLIM2,
GAMT, CUEDC2, DEXI, TWF2, ZNF358, POM121, TMEM121, PIGQ, POLL, LMX1B, SLC12A4, DHRS11, PTGES2, BMERB1, DECR2, B4GALT7, GAS2L1, TNFRSF10C, PHKG1, ATP5MC1, CHMP6, INO80B, MOSPD3, CD151, PACSIN3,
LGALS1, SNTG2, KIFC3, AMD1, PYCR3, UBTD1, AURKAIP1, CCDC85B, CFAP410, GIPC1, GPR135, DBNDD1, P3H4, GPR37L1, NSMF, ZIC1, PCYT2, APOA4, RNF126P1, KCNQ1DN, OPRL1, THEM6, FGF6, PPP4C, NFKBIE,
FNDC4, TSR3, CENPB, SOBP, CACNA1S, KCNF1, C3orf18, LHX5, ZDHHC14, CDX4, WSCD1, MLST8, ALPI, ADGRB1, TSSC4, RRAS, APC2, MAPK4, ENDOG, GNAT1, UBL4A, SSTR5, FAAP100, MPG, ACOT8,
MRPL28, VEGFB, NOP14-AS1, EVX1, MXRA7, ITPK1, GPD1, SLC25A10, HKDC1, DVL1, GALK1, WWTR1, NXN, IGF2-AS, RIN1, PSEN2, ST3GAL5, LRRC20, MAP1LC3C, RITA1, ROBO3, ICAM2, FARSA, ERI3, CLPP,
NKX2-8, DUS1L, SLC39A1, RHOC, RAB40AL, TNIP1, CD7, MVD, WNT8B, GNB1L, GDPD5, FSCN2, CUEDC1, ZNRD2, OBSCN, HMOX2, PXDC1, PLCH2, TBC1D16, OPLAH, TRIP10, BOK, HS1BP3, MRPS18A, PTDSS2,
GPS1, SPTB, ADRA2C, NUBP2, CASKIN2, UBE2N, MYL3, RRP9, OR10H1, HAUS7, BARX2, CES1P1, FJX1, LIPE, CENPX, RFX2, EXOSC4, CLBA1, CDA, CTSZ, CYP2W1, PSPN, ATAD3A, EPN2, NPAS1,
CYC1, MCMBP, NAT9, BTN2A3P, TMC6, B9D1, MYL5, CDH22, HRH2, TMEM222, YIF1A, WDR4, ROM1, GATD3, ZNF696, ALDH1A3, MBD3, PLEKHA4, CRACDL, CLCF1, UBXN1, PHB2, TIMM50, ETV3, PFN1,
RRP1, CHST12, OXLD1, PNKP, MYL6B, TXN2, PEX16, PEX10, GNB2, CRNN, MSRB1, PRR7, TNFRSF12A, PCDHB11, MRTO4, ARFRP1, PCDHB12, JMJD7, RNF126, SEMA3B, GPX3, SCNN1D, TULP1, NR2F6, EIF2B4,
SLC37A1, KRT3, MYOZ3, IL17RC, PCDHB6, LHX1, TXNRD2, TAF10, STUB1, EDN1, PCDHB13, RAD51D, TRMT61A, CPTP, TMEM223, CD1C, NABP2, BCKDK, KCNQ4, TMEM160, SLC15A1, LBR, GALE, ABCA2, PYGM,
MYL9, NT5C, NDUFS7, STOML1, CAPN11, SLC18A3, NIPSNAP1, ZNF324B, GFER, FN3K, TBL3, PSMD13, B4GALT2, CCDC57, PCGF2, SIT1, MADCAM1, GCAT, CCDC106, CCT7, METRN, EFEMP2, PAOX, RRP7A, SLC19A1,
MAPK3, AMDHD2, TNNI2, RAB11FIP5, SNAPC2, FNDC8, HRAS, RPL3L, SYDE1, LYPLA2, TUBA4B, OSGIN1, GBX2, SSNA1, PYY2, PDX1, ZBTB16, LITAF, STK11, CAMKMT, OXT, GRTP1, ATP2A1, APOBEC3F, MPST,
POLD1, GADD45GIP1, NOS1, UNC119, COMMD4, ABCG4, CTIF, HAAO, RHBDD3, GEMIN6, SLC26A2, GTF2F1, ZDHHC24, PNPO, KIF1C, SNN, NAA10, BACE2, PDLIM4, PDGFA, ANTKMT, RENBP, HMBS, TERT, FGF21,
SPIDR, SLC38A12, ATP5F1D, COX15, DPM2, KLHDC4, CLUH, KCTD17, ZBTB7B, PACS2, HNF4A, ZNF771, CD79B, CSTPP1, WNT6, NUDT18, HGH1, MRPL23, DAPK3, KCNQ3, MYOZ1, MOK, FAM110D, OXCT2, TICAM1,
REEP2, IL32, SLC52A2, DRG2, TLE6, SGSH, KRT33A, ASMTL-AS1, SPAG8, TNNI1, TLE2, NRL, SMPD2, SAMD4A, SIPA1

Decreased expression (254):
ZNF227, RBM5, STARD5, AP1G1, TAT, FCHSD2, INPP5B, CLASRP, KIFBP, MTO1, N4BP2L2, ALDH3B2, RANBP9, TMPO, PROZ, SLC38A2, REST, CENPC, ITGA9, PHF8, DDX5, MORC3, MPL, KDM6A, RBM4B,
ZBTB14, ZXDC, SON, CYP1A2, SF3A1, DAZL, FERMT1, HBS1L, SCUBE3, PRDM10, CLEC1B, ZNF223, ZC3H11A, DERL1, SETD1B, ZNF23, DGKE, CNOT4, GLS2, ZSCAN9, DENND4A, IFNA5, KLHL3, CHTOP, RYR2,
HIVEP1, CDC5L, TXLNA, CCNI, ZNF571, CXCL9, MAP3K5, ZNF222, NIPBL, ATF7IP, ANKRD12, LCOR, CEP97, TSC1, SERPINB10, OGA, LAMA3, MBL2, ANO1, ZNF273, CLK4, DNAJA1, ZNF214, BSDC1, AFF4,
ZNF695, DDX3X, GYS2, ARMCX5, ARCN1, DHX16, TEX15, NFYB, MAN1A1, COL14A1, SF3B1, IFNA16, CTAGE1, KIF15, GCC1, FOCAD, CCDC93, MYB, TBC1D2B, PRPF3, SIGLEC6, SMAD9, DLGAP2, APOF, KLF8,
ZNF10, HNRNPH1, RPL6, BNIP2, ZBTB40, MAU2, BANP, MANBA, APOL6, ZNF180, MAGEA8, LRRC8B, ZNF235, LAX1, MED12, CPT1A, SAYSD1, KIF4A, DIO1, NONO, ADAMTS6, FRYL, CMKLR2, PPFIA1, MAML1,
MAPK8, TMEM59, SLC16A2, KIFAP3, TCP1, ZNF480, VSNL1, NR2C2, NXF1, SYBU, FIP1L1, DIAPH3, CHST4, TRIP12, ZNF84, RESF1, PZP, IGHMBP2, FOXN2, PI4KA, CXCL10, EIF4G2, CDK12, BDH1, PCGF3,
PNRC1, CNTRL, KDM2A, TMEM39B, RNF38, TAAR2, NBR1, ZNF274, VLDLR, GREM1, METTL18, FEM1C, YTHDC1, NR4A2, NASP, CCDC28A, TRIP11, COIL, MARF1, GPBP1L1, KCNV1, ZBTB3, SMARCA2, CENPF, SMG8,
CXCL11, MBTPS1, GABRA4, ROCK1, AMMECR1, SKIL, ZNF492, CTLA4, TPR, ITIH4, USO1, CPSF6, CPEB3, ZKSCAN8, ADNP, UBE2Q1, HCFC1, CYP39A1, SLCO1B3, PABPC1, RNF139, ARK2N, DCTN4, CPSF7, RSRC2,
SEL1L, ADAM7, WASHC5, HNRNPU, RBM6, LECT2, TAF7L, CA2, DSP, NR3C2, DHX9, ADAM12, AQR, ITSN2, DYRK1A, C9, PROSER1, INTS7, CTCF, BCL2L14, ZNF638, POLR3B, NOX1, TOPORS, RGS4,
GPX5, PNN, MED23, NUP62CL, RAB3GAP1, ZNF280B, MARK3, RBM39, ZNF204P, NFASC, ZSCAN32, NSUN6, EIF1B, ZNF45, GABPA, ATG4A, PRDM4, RBM41, VCPIP1, CCNT2, RNF34, STXBP5L, ARHGAP33, POU2F3, THAP1,
ERMAP, CRKL, NAPG, SUMO1

Set: BRD-K07588901
